Organism: Mus musculus
Source: Enrichr library RNAseq Automatic GEO Signatures Mouse
Set type: genes differentially expressed between conditions of a GEO RNA-seq study

Up-regulated or higher (250):
AA986860, Aadacl3, Loricrin, Abca5, Abtb2, Acer1, Acsbg1, Adcy1, Agpat3, Agpat4, Aldh3b2, Alox12, Alox12b, Alox12e, Aloxe3, Ankrd35, Ano9, Ap1b1, Arhgap40, Asprv1, Atp2a3, Atp2c2, Atp6v1c2, B4galnt2, Baiap2,
Barx2, Bbox1, BC002163, Bcl2l14, Bicdl2, Bpifc, Btc, C2cd2, Calm4, Camkk1, Capn9, Card14, Cd82, Cdsn, Ceacam19, Cebpa, Cfap57, Chit1, Chmp4b, Cited4, Clic3, Cnn3, Cpm, Cpxm2, Crabp2,
Crct1, Crlf1, Cst6, Cxcl14, Cyfip2, Cyp17a1, Cyp2w1, Cyp4f39, D7Ertd443e, Dab1, Dapl1, Defb6, Dgat2, Dkkl1, Dlg2, Dmkn, Dnase1l3, Dsg1a, Efna3, Eif4a-ps4, Elovl4, Ephx3, Eps8l1, Evpl, Faah,
Fads2b, Fam25a, Fcho1, Flg, Flg2, Fmo2, Fndc9, Fut2, Fzd10, Gabrp, Gadl1, Gas6, Gga1, Gjb3, Gjb4, Gltp, Gm10052, GM11518, Gm13237, GM28046, Gm28438, Gm28661, Gm29216, Gm5849, Gm94,
Gm9531, Gm9762, Gnb2, Gp1bb, Gprin2, Grhl1, Grk2, Gsdma, Gsn, Hal, Hba-a1, Hcn2, Hdac5, Hebp2, Hrnr, Hspa12a, Ifitm6, Igfbp3, Il2rb, Il36rn, Itpkb, Ivl, Jund, Kcnj16, Kel,
Klc3, Klk5, Klk7, Klk8, Kplce, Krt1, Krt10, Krt15, Krt23, Krt77, Krt78, Krt79, Krt80, Krtdap, Lce1m, Lgals12, Liph, Lipm, Ly6g6c, Lypd3, Lypd5, Map2, Mboat2, Mgll, Micu1,
Miga2, Mrgprb11-ps, Mrgprb2, Mrgprb3, Mrgprb9-ps, Myh14, Nectin3, Nectin4, Nipal4, Nrarp, Oas1f, Ocln, Orm1, Otop3, Pcdh1, Pcsk6, Pde1b, Pdlim2, Pdzk1ip1, Pglyrp4, Phf24, Phldb3, Phyhip, Pik3r2, Pim1,
Pim3, Pla2g2f, Pla2g4f, Pnpla1, Ppfia3, Ppfibp2, Prom2, Prss27, Psapl1, Ptgs1, Rab11fip4, Rab44, Rarres1, Rassf3, Dsc1, Rec8, Rhov, Rnf225, Rpl30-ps10, Rps12, S1pr5, Sbsn, Scel, Scnn1a, Sdr16c5,
Sdr16c6, Sdr42e1, Sdr9c7, Sema3d, Sema3f, Septin5, Serpinb12, Serpinb7, Shisa7, Skint10, Skint11, Skint5, Skint6, Skint9, Slc22a4, Slc34a2, Slc37a2, Slc6a19, Smco3, Sort1, Sp6, Sptlc3, Srms, Ssh3, Stk40,
Sytl1, Tgm1, Tgm7, Them5, Thy1, Tincr, Tjp3, Tmem184a, Tmem79, Tmprss11f, Tmprss4, Tnxb, Tprg1, Tspan8, Ttc22, Ttc9, Tuft1, Txnip, Usp20, Vsig10l, Wfdc21, Wfdc5, Wnt3, Wnt7b, Xkrx

Down-regulated or lower (250):
Abcg2 Acsl3 Acsl4 Agps Ak4 Aldh1l2 Alg11 Alg6 Anxa3 Apoc4 Arpc1b Bnc1 B3galt2 B3gnt3 B4galt1 Bcl2l15 Bhlhe40 Bst1 C1s1 Ca12 Ca9 Cadm1 Cald1 Camk2b Capn2
Capns1 Casp12 Casq2 Ccl2 Ccl7 Ccl8 Ccng1 Cd24a Cdhr1 Chek1 Chmp1b2 Chst2 Clec2e Col12a1 Comt Cpne8 Cth Cxcl1 Cxcl5 Cyp7b1 Dcdc5 Dcun1d4 Ddias Ddit4l Depdc7
Dglucy Dixdc1 Dmd Dpy19l1 Dram1 Dtl Dusp10 Dusp3 Dynlt1-ps1 Egln3 Eif1a Eif4e3 Ero1a Fads2 Fbln2 Fbxo30 Fhl2 Fmnl2 Gm10039 Gm10163 Gm10233 GM10717 GM10718 GM10719 GM10720
GM10721 GM10722 GM10800 GM10801 GM11168 Gm11225 Gm11969 Gm12112 Gm13167 Gm14212 Gm14760 Gm15374 Gm15725 Gm17137 Gm17815 Gm18422 GM21738 Gm21769 Gm2223 Gm27006 GM28048 Gm28437 Gm28466 Gm42578 Gm7336
Gm8186 Gm8203 Gm9299 Gm9930 Gnai1 Gnaz Gpnmb Gpr35 Grb10 Gsta4 H2bc13 Has2 Hif1a Hmga2 Hs2st1 Hspa4l Ica1l Ier3 Ifi211 Il18rap Il24 Il7 Inhba Itga2 Itga8
Itgb6 Jade3 Kif5c Kitl Klhl9 Krt6b Large1 Layn Lcn2 Lgi2 Lrrc4 Ly6f Man1a Mapk6 Mbnl3 Medag Mettl4 Mgarp Mmachc Mmp10 Mmp13 Mmp16 Mmp1b Msn Mtap
Mthfd1l Mtpn Mtrnr2l7 Nedd9 Nop56 Nrg1 Odaph Omg Pals2 Pde4b Pdp2 Pdpn Phxr4 Phykpl Plod2 Plscr1 Porcn Ppat Ppic Ppp1r3b Prelid2 Prkd3 Prl2c2 Prl2c3 Prl2c5
Prl8a9 Prps1l3 Ptgs2 Ptpre Pxdc1 Rab31 Rad18 Ralb Rap2a Rlim Rnf141 RP23-145I16.3 Rps13-ps1 Rps27rt Rtp4 Runx1 Saa3 Samd12 Samd5 Samtor Sass6 Sdcbp Septin11 Serpinb1b Serpinb9
Serpine1 Sh2d5 Skil Slc16a3 Slc26a10 Slc2a1 Slc4a7 Slc5a3 Slc7a11 Slc7a3 Snai2 Snap23 Snhg11 Snx10 Sostdc1 Spin1 Sprr2a1 Sprr2a2 Sprr2a3 Ssr3 Stab1 Stc2 Steap2 Steap4 Stfa3
Stmn2 Stxbp4 Tcp11l1 Tgfbr1 Tgif1 Thbs1 Tlr2 Tmem140 Tmem176a Tmem263 Tph1 Tpm2 Tslp Tspan3 Tubb6 Uprt Vcam1 Vegfa Vegfc Vldlr Vsnl1 Zc3h12c Zfp52 Zfp719 Zfp979

Set: Facs Hfscs Total Epidermal GSE76779 6
Study: GSE76779
